BRD-K05796780
Homo sapiens, Harmonizome dataset LINCS L1000 CMAP Chemical Perturbation Consensus Signatures

Set type: small molecule perturbation
Association: gene-small molecule associations by differential expression of gene following small molecule perturbation
Measurement: gene expression by L1000 assay

Increased expression (204):
AGL SNX7 PCBP2 SPARC RHO DYSF RBMS1 DUSP22 DDOST FABP6 SREK1IP1 MTUS2 ELL DHDDS HSPB1 MMP11 RTL8C VIL1 ADGRE2 PTGDR2 RPL27A DIS3 CDX1 ITFG1 RHOB
ZNF395 MRPS18B LY6H PLCL1 LEPROT PLSCR4 IL17RA FABP2 PRUNE2 STARD8 SLC3A1 BBOX1 TNRC6B FNDC3B RPP14 TZMP1 TCF7 KLF7 CA4 SRPK3 SNRPF HDHD5 PDCD5 RPS24 CBX7
IFFO1 MZB1 SCAF11 PPP1R11 COPE LHPP KAT6B FAIM MPHOSPH8 VIP FANCI CACTIN ZNF430 ZKSCAN1 DERA NAB2 CSDC2 RAB31 GREM1 PNRC1 UBE2J1 CLPX RXRG STAP2 JUP
SLC26A2 STARD13 PDK2 DFFA HOXA4 KLHL9 BHMT OGFOD1 IMPG2 LAMC1 CD99 ADAMTSL3 SLC2A5 GIT2 PLAAT2 MAP7D3 CDR2L FAM174C EIF3I CHN2 LLGL2 DLK1 UCKL1 CLC DCUN1D2
COPA TLN2 PITX2 ABLIM1 MAPK14 LILRA2 USP13 C10orf95 SLC35D1 EIF4B UBXN7 SLC17A6 ACYP1 DCSTAMP RAB21 PAIP2B SLC2A1 SLC15A3 PRG2 KHSRP UNC5B GBA3 ZFAND3 MAST2 CTSV
PYGM ZFAND5 NDUFS7 ATXN7L3B CAMK2G SPRED2 RNF130 GPR88 TTC1 ARID3A LSM7 PGBD5 UQCR11 ECHDC2 NKX3-2 CALML4 CAPZB KCNJ8 JCAD RPP38 TCF7L2 ATP5F1D MYL6B MYH9 MOBP
AKR1A1 IFITM3 MTR CYP27B1 PGF DBP SH3PXD2A MXI1 EFEMP2 SLC16A1 LZTR1 ABHD17B CERT1 RGS5 ACADM PTP4A3 YWHAH AUNIP DYRK2 CCNT1 ROGDI PTPRCAP GYPC TRNAU1AP MKNK2
JAM3 PDLIM4 DNAJC1 PCGF3 RUSC2 ITM2C RSL1D1 NXPE4 CALD1 SCAI MMP12 SPRYD7 BRCA2 PRRG4 PLIN3 RFNG TNFRSF17 HMGA2 MYBPC2 SLC8B1 MAG MYL9 MOG ZNF271P DICER1
ATP11B VDAC1 TLE5 SLC7A9

Decreased expression (235):
EFNB3, SEMA4F, ZNF606, ATP6V0A4, IRX5, AKT1, HLA-DMA, AGFG1, VPS41, INSL4, ERMP1, PRPS1L1, GAD1, HLA-DRB6, SEC24B, DCLK1, APH1B, TOP2B, TSPYL1, WIF1, APLP2, POMZP3, FAT1, SMS, HBB,
SYT17, KYNU, KAZALD1, GCNT3, MRTFB, GABRG3, DUSP4, FOXI1, SEPHS2, AGMAT, H2AP, PTGES, PANK2, ARHGEF5, KDM4D, ROBO1, RAE1, BRINP2, PLEKHB2, TTC9, ZPR1, GPR143, PARG, DMBT1, S100A3,
FBXO22, ZPBP, PDK3, GALR1, CCDC7, SMARCA4, LYPD1, SCGB1A1, TRAK2, MLPH, ADGRG2, LIFR, AQP6, RSAD1, DECR1, P3H4, GPD2, GRIA4, KLHL25, SLC67A1, WTAP, FAM184A, UBP1, ADARB1, DCPS,
CCT6A, METTL9, NEDD4L, FGD1, PCMT1, RAMP3, SVEP1, SIX1, ARHGEF9, GPRC5B, FKBP10, MUC1, EOGT, FAM3C, CRTAP, CHIA, LYPD3, SKIC2, KRT33B, VPS26A, AKAP7, CLASP2, CTPS2, ZNF764, OBP2A,
ANKRD40, HS3ST1, MYO6, PLA1A, STX6, ZNF862, ALG6, SRR, TRAPPC4, MUC5B, OXCT1, VIPAS39, KLRD1, ACSBG2, NOTCH2, TMC5, ABCA5, TNFRSF1B, TMEM62, MDK, SCAMP3, CDS2, ATP6V0E1, TMEM9B, MIOS,
ETF1, EXT1, NUP43, ICA1, COASY, RLN1, NPAS2, BABAM2, SLC30A9, PPIE, ADCY1, RANBP17, CEP164, STK3, NOVA1, CLGN, MPZL1, SAMM50, ABCF3, MLANA, THAP9-AS1, CCN5, TOMM34, TBC1D5, ANKMY1,
RIMS2, CD38, GPRC5C, PAPPA2, SLC38A6, PIR, MPP3, ZNF266, ZNF318, HOMER1, SAV1, BRD9, SEMA6D, TNFRSF9, NFATC2IP, ACTL7B, HPS4, CYP1B1, MTMR10, ANKEF1, SLC39A8, MS4A5, HADHA, AKAP3, LACTB2,
CALCOCO2, IL4, SEMA5A, PARN, NCAPD3, HLCS, KCNJ3, BZW1, NIPSNAP1, ACVR1, SCNN1B, DNA2, ABCC3, VWF, ARFIP1, FEZ1, ARNT2, SPX, NECTIN2, CGA, ADO, CSN1S1, STUM, RWDD2B, ABCC2,
PPP1R26, GNPTAB, KIF5C, XPO6, MET, ADRB2, ZDHHC4, LAPTM4B, GNAL, DLX6, TBP, RARB, GSS, TTC19, ALDH3B2, HP, PYGO1, ARFGAP2, HLA-DQB2, LGSN, SLC25A16, PLSCR2, MRFAP1L1, FAT4, WFDC2,
RETREG3, CPD, BCL7B, TSSK1B, GMFB, ARL4A, PRKAA2, IRS1, STARD7, PARD6B
